# CRCGN017_MCF10A.WT.HP_24H:D18

Organism: Homo sapiens
Source: Harmonizome dataset Carcinogenome Chemical Perturbation Carcinogenicity Signatures
Set type: small molecule perturbation
Association: gene-small molecule perturbation associations by differential expression of gene following small molecule perturbation
Measurement: gene expression by L1000 assay

chlorpropamide 11.16 um perturbation at 24 h in MCF10A.WT.HP (Carcinogenome)

Increased expression (10):
- PTGS2 (prostaglandin-endoperoxide synthase 2)
- SLC1A4 (solute carrier family 1 member 4)
- WIF1 (Wnt inhibitory factor 1)
- VAV3 (vav guanine nucleotide exchange factor 3)
- KIF5C (kinesin family member 5C)
- HBB (hemoglobin subunit beta)
- TPD52L2 (TPD52 like 2)
- OLFML2B (olfactomedin like 2B)
- FBXO11 (F-box protein 11)
- NUDT15 (nudix hydrolase 15)

Decreased expression (27):
GOLT1B, TUBB6, MAPK13, CCDC86, TLCD3A, AKR7A2, CD44, AKR7A3, NGRN, PHKA1, ARID4B, MUL1, ANXA2, ANGPTL4, LINC02762, HS2ST1, PPP2R5E, MT2A, ZFPM1, WASHC4, GDF15, SHC1, SLCO1C1, MAN1C1, VEGFB,
PLEKHM2, KCNJ8
